Organism: Homo sapiens
Source: Enrichr library Disease Perturbations from GEO
Set type: genes differentially expressed in disease samples or models against controls
Resource: http://www.ncbi.nlm.nih.gov/geo/

Up-regulated or higher (385):
RECQL, ACTR3, SLC35A1, SLC35A5, ZNF638, IL10RB, SCP2, UBXN4, ZMYM6, MS4A1, CCDC47, NOC3L, HSPD1, MAP3K1, TNFRSF17, JRKL, MINPP1, FPR2, EAF2, PREPL, TBL1XR1, DUSP1, CREB1, TAB2, EREG,
MCTP1, FCGR3B, C2orf42, LRIF1, RIGI, ECI2, SACS, TMEM260, PCNA, MORC3, VSIG4, PIGK, IGHV3-23, NUP37, GSPT2, LPAR6, KLRC4, TNFSF10, TRAPPC12, COMMD8, PRDX4, WDR3, C6orf62, SRSF1, MYOF,
IGLC7, MRPL15, UFL1, DYNC1I2, COPB2, USP1, CD46, ANKRD10, CXCL8, LRRN3, NEK7, SYNE2, OXR1, HMGB2, CDC73, TRIM58, DMXL1, TRAPPC8, RIPOR2, EGR1, GALNT7, BCL2A1, GPR171, EVI2B, GLB1,
ABCE1, THAP1, EMC2, MFF, SUCLA2, CEBPD, HSP90B1, TLR8, IGHV1-69, PMS1, WASHC4, FASTKD1, POT1, UTP14C, RNF14, RAD21, TUT7, STXBP3, TLR2, RAC2, PJA2, CDKN1B, LY75, AQP9, C1GALT1C1,
XPO1, C5AR1, SSR1, DCPH1, C5orf22, CD164, MS4A4A, CBX1, IGKC, BTN3A2, UXS1, PTPRC, UBA3, SNX10, GCA, FLI1, DENND2D, ZNF302, MGAT2, CBR4, FRAT1, OAS1, PRKACB, GPR183, FPGT,
CCL3, DPYSL2, FNTA, ADSS2, RLIG1, NEK4, M6PR, TPD52, APPL1, HSPA1B, PRELID3B, TLR1, CRLF3, MAGEH1, DARS1, COG5, ZNF146, EVI2A, ARFIP1, IGKV4-1, MYC, G0S2, LTN1, BLOC1S5, ZMPSTE24,
SH3YL1, HPS5, RCBTB2, CCR7, SGK3, ACTL6A, MBNL1, GBP1, SGPP1, TM9SF3, RHOB, HNRNPF, JCHAIN, MSANTD2, GNA13, ASCC3, ZNF217, MAN1A1, IGLJ3, TMEM165, NBPF20, TRDV3, PLEKHB1, SSB, NDUFB1,
THYN1, IFI16, NAMPT, DYNC1LI1, NAGK, MPHOSPH8, KRCC1, ZZZ3, IMPA1, OSBPL11, TIA1, CTBS, CAPZA2, TRAT1, RPRD2, FYB1, ABCD3, IDH1, FKBP5, TSNAX, TXNDC9, EIF4E, EGR3, SAR1B, GIMAP6,
RBL2, AGPAT5, C1RL, CREBL2, CTR9, NRBF2, NPL, NDFIP1, RACGAP1, USP32P2, HIKESHI, ACADM, LYPLA1, VBP1, DEK, EIF1AY, FOSB, FOS, ARL6IP5, ATP8B1, RB1, MAT2A, MGAM, HSPH1, ATF1,
HCP5, AGL, SEPHS2, ATP6V1B2, AIDA, CHORDC1, NFIL3, GOLPH3, BSG, RIOX2, GNG10, ATM, CCNG2, SP3, BTN3A3, CCDC90B, PSEN1, METTL18, GIMAP4, IGLV2-23, MKKS, IGHG2, NCK1, IGLV1-44, KCTD12,
RGS2, IVNS1ABP, PTGER2, RBM4B, SEH1L, ASF1A, IGKV1OR2-108, IL1R2, PRKAR1A, SGK1, RPAP3, SKIC3, MARCHF1, IL1B, EXOC5, SELENOF, MRPL3, FAS, ENO1, CITED2, GTF2H1, FCGR3A, CXCL1, SERPINB2, C3AR1,
SLC25A24, APBB1IP, MAT2B, RPS6KA3, GLUL, USP15, HAT1, CBX3, CDC123, PTER, GTF2E1, LCP2, PTGS2, CYP1B1, DGKA, CAPRIN1, IGHV4-59, APOBEC3G, DPYD, BCLAF1, CYAT1, IRF2, DNAJC13, IGHG3, ERLIN1,
LYSET, TLR7, HLTF, TBC1D4, CX3CR1, ICE2, KRIT1, ATP10D, FMR1, DYNLL1, GOLGA5, ZEB2, CASP8AP2, HSPA1A, EML4, WIPF1, BIRC3, PPIP5K2, CXCL2, EPRS1, TXNIP, ECHDC1, TLR4, TASOR, KMT5B,
TNFAIP8, CHST15, GLIPR1, MOB1A, TRIM5, EDEM3, IQGAP1, CCR2, EFR3A, CLEC2D, TRMT13, ADD3, DEGS1, ACTR2, RANBP2, SAMSN1, DDX60, AP5M1, AHR, EGR2, ANKRD17, MRPS31, THBD, HMGN4, APOBEC3B,
LY9, DCK, FCGR1BP, AASDHPPT, XBP1, CCT2, CETN3, STIP1, CXCR2, MARCHF7, RTN1, LOC100510692, GASK1B, SAMD9, TMX1, RP2, HSPA1L, HACD2, HSPA8, SIRPG, BANK1, BET1, SMCO4, WDR11, TRIB1,
UBE2D1, RESF1, COPS5, MLIP, VCAN, MNDA, USO1, SCAF11, ITGA4, DENND4A

Down-regulated or lower (215):
ZDHHC11, CDKN1A, BRD1, ZC3H7A, POLR3E, SUPV3L1, MMP8, NFKBIA, DDIT3, HNRNPA1, ADGRB1, GSK3B, CA2, CIRBP, KLF11, BOLA2, MS4A3, RLF, DNAJC2, ATG2A, ARID5A, GNAZ, ZDHHC7, IRF1, TMEM135,
MRM3, BCL7B, MYLIP, ARHGAP4, CDK5RAP1, ACADVL, ZC3H12A, CDK5RAP3, QSOX1, GAB2, SEPTIN5, SEMA4C, GNG11, RNASE3, ATG14, GMEB2, CHD8, ARFGAP2, MX1, SLC7A5, THUMPD2, H2BC6, CIRSR, LOC100508591, CTNNBL1,
SIL1, SNIP1, RBM38, AKAP8, DCTN6, LOC150776, C8ORF60, JARID2, TGFBR3, H3C10, GALNT11, TENT5A, H2BC12L, SNRNP70, FBXW7, IFI44L, SMAD7, CHD3, NFKBIE, NPC2, SUPT5H, SH2D2A, RABAC1, PITPNM3, TRIM13,
PGGHG, H2AC8, GZMH, LGALS2, IER5, MMD, GNLY, RGPD8, SNRPA1, CCL5, DEFA4, PRPF3, DUSP8, SIK1, S100P, CDC42SE1, NR4A2, ITGA5, RGS1, KANSL2, SGSH, PFKFB3, MAPKAPK5, NRGN, CEACAM8,
ELANE, ZNRD2, NECAP1, CREM, CTSZ, IER3, APH1A, PF4, RBM15, PRDM12, ADNP2, LOC100506571, E4F1, TMEM176B, RUNX3, CLP1, BRPF1, DDX47, CD69, DEFA3, PHF1, MOAP1, MEIS1, SEPTIN9, YES1,
CES1, IP6K2, OLFM4, JMJD6, PER1, AZU1, FAM53B, CLK1, ANKHD1, VPS37B, TMEM140, RUFY1, ENC1, CAMP, MXRA7, STX8, ISG15, DDIT4, PPIF, CST7, CASZ1, CCDC59, TMEM51, PAF1, DCP1A,
CACNA2D2, DUSP4, RNF139, RORA, SERTAD2, PPP1R16B, ZNF331, BRD2, NPIPB5, HMGXB4, YPEL5, CD9, LOC100272216, XIST, GRPEL1, IDI1, MON1B, ANXA3, BPI, TAF15, ZFAND6, ID1, RNF103, LCN2, COQ10B,
RAP1GAP2, LTF, DUSP2, MAN2C1, AP3M2, JUN, WASF2, TUBA4A, KBTBD2, POLR2I, MAFF, PGLYRP1, CCNH, UCKL1, RPL10, TSPYL2, GABARAPL1, TNFAIP3, NXT1, AUTS2, HAUS3, UBXN1, MLH3, SPON2, TRAPPC10,
NDE1, SUMO3, MYBL1, MARCHF2, CIB1, NR1D2, SPARC, MYLK, MAP3K7CL, RETN, CEACAM6, FBXO7, JOSD1, BRD4, KLRC3

Gene set: cardiomyopathy DOID-0050700 human GSE9128 sample 780
Study: GSE9128
